Organism: Rattus norvegicus
Source: Enrichr library DrugMatrix
Set type: genes differentially expressed in rat or human cells and tissues after a compound
Resource: https://ntp.niehs.nih.gov/drugmatrix/

Up-regulated or higher (296):
Abra, Adora3, Adprhl1, Adprs, Adsl, Afg3l2, Agl, Auh, Aifm1, Aldh6a1, Amfr, Anapc11, Ankmy2, Anp32e, Apoo, Aqp7, Arl2bp, Arl8b, Armc10, Atad1, Atp5f1a, Atp5f1c, Atp5mc1, Atp5mc3, Atp5pb,
Atp5po, Atp6v0b, Atp6v0e2, Atp6v1a, Atp6v1c1, Atp6v1f, Baat, Bag3, Banf1, Bcap31, Bckdhb, Bud31, Bzw2, C10h1orf35, C17h6orf62-ps1, C1qbp, Cacybp, Calm2, Calm3, Camk2g, Cavin3, Ccdc47, Ccnt2, Cd36, Cd63,
Cdc42, Cdc50a, Cdk11bl1, Cdkn1a, Cep19, Churc1, Ciao2b, Ciapin1, Cisd1, Clp1, Clu, Cmbl, Coa5, Coprs, Cops9, Copz1, Coq7, Cox10, Cox18, Cox8b, Cpne3, Cpt1b, Creg1, Cryab, Csde1,
Cyb5b, Cycs, Cyp2c6, Cyp51, Ddc, Ddit4l, Ddx6, Depp1, Desi2, Dnajc8, Dusp2, Dusp7, Dynlt3, Echs1, Eef1b2, Eef1g, Eif5, Emc6, Esd, Etfb, Fam162a, Fez2, Fh, Fhl1, Fhl2,
Fitm2, Fmc1, Folr1, Fyttd1, Galnt2, Gatad2b, Gbe1, Gda, Gja1, Glod5, Glul, Gpc1, Gpihbp1, Gpr21, Gtf2h5, Hacd1, Hadhb, Hbs1l, Hikeshi, Hmga2, Hrg, Hsbp1, Hspb6, Igfbp3, Inha,
Inhbe, Itgb1bp2, Kansl2, Kat2b, Kcna2, Kgd4, Klc1, Kmt5c, Lamp1, Lman1, LOC690109, Lrpprc, Lsm14a, Lypla2, Mcee, Mcrip2, Mdh1, Mdh2, Med1, Mef2a, Mif, Mrfap1, Mrpl16, Mrpl18, Mrpl30,
Mrpl43, Mrpl53, Mrpl54, Mrps12, Mrps18b, Mrps28, Mrps30, Mrps31, Mrps7, Mtx2, Mxd4, Ndufa10l1, Ndufa3, Ndufa5, Ndufaf8, Ndufb11, Ndufb5, Ndufb7, Ndufs2, Ndufs7, Nexn, Nlgn2, Oxr1, Pacc1, Pacsin2,
Paics, Park7, Pcbp1, Pdk4, Pdlim3, Pecr, Pgap6, Phb2, Pkig, Plpp3, Pofut2, Pole4, Popdc2, Ppa1, Ppp1r3c, Ppp2ca, Prdx1, Prps1, Psenen, Psma1, Psma6, Psmd11, Psmd2, Psmd6, Ptgr2,
Ptpn11, Pts, Qki, Rai14, Rbbp7, Rbm8a, Rbpms2, Rere, Retreg1, Rhot1, Rnf10, Rock2, Rpl23, Rps11, Rps20, Rps3a, Rps8, Rrad, Rraga, RT1-DMb, Rtl8a, Rxrg, S100a9, Sar1b, Scn4a,
Sdhb, Sdhd, Sf3b2, Sgcb, Sh3bgr, Slc16a1, Slc25a30, Slc25a4, Slc38a2, Smap2, Snrnp40, Snrpb, Snw1, Sod1, Sod2, Spink8, Srgn, St3gal6, Stat3, Suclg1, Dst, Sumo3, Sypl1, Tacr1, Tceal8,
Tfrc, Tgoln2, Thada, Thap3, Timm10, Timm17a, Timm21, Timm23, Timm8a1, Tln2, Tmem11, Tmem134, Tmem147, Tmem38a, Tmem69, Tmod3, Tnfsf12, Tomm22, Tpm4, Tpt1, Trim63, Trnt1, Tsc22d4, Tspan3, Ttn,
Tubb4b, Txlnb, Txn1, Txnip, Uba3, Ube2g1, Ube2j2, Ube2l3, Ubl3, Ugp2, Uqcrh, Usp14, Vdac2, Vdac3, Wdr1, Wdr83os, Wls, Ybx1, Ybx3, Ywhah, Zdhhc4

Down-regulated or lower (304):
Arl6ip5, Nap1l4, Lum, Hopx, Acta1, Jtb, Scn1b, Tgfb3, Notch1, Slc48a1, Pdk1, Lmod2, Adamtsl4, Hspa8, Anxa1, Ltbp4, Alas1, Mbd3, Sert1, Tagln2, Hrc, Slain2, Slc12a7, Ibsp, Cavin2,
Dohh, Mrpl17, Id3, Btf3, Loxl1, Hprt1, Nptxr, Myl3, Sulf2, RT1-Da, Ppp2cb, Decr1, Mylk3, Mpst, Eln, Vim, Rab11a, Cox5a, Kiaa1191, Canx, Laptm4b, Sptbn1, Abi3bp, Igfbp5, Mavs,
Acadl, Rpl10a, Zeb1, Psme1, Penk, Gstp1, Rhoa, Ppif, Poglut3, Tie1, Mlycd, Psma5, Ezr, Cbx6, Plcd1, Dhrs7c, Man1c1, Ak3, Macroh2a1, Pnpla2, Ppp3r1, Ramp2, Shisa5, Rack1, Tmem223,
Smad5, Dnpep, Ppp1r9b, Csrp1, Fos, LOC100125365, Plec, Psmc2, Csrp3, Ndufb8, Ppp1cb, Ubr5, Nr0b2, Baiap2, Pitpnb, Mfge8, Cpt2, Tmem82, Sorbs2, Cd74, Mybpc3, Pdk2, Nek7, Kmt2b, Selenop,
Myadm, Cox7b, Git1, Guk1, Dhrs11, Obscn, Acadvl, Yaf2, Kmt5a, Pklr, Hk1, Phldb1, Tcp11l2, Cox6a2, Prodh1, Tmem41a, Pmpca, Col5a3, Sln, Hand1, Mfn2, Wsb2, Anxa5, Zfp36l1, Mrps5,
Btbd1, Ackr3, Ccdc141, Sorbs1, Retsat, Nrep, Dnajc15, Crat, Tgm2, Pmp22, LOC100910973, Rps17, Smpd1, Ccdc80, Sparc, Babam2, Alas2, Ldha, Arhgap21, Dusp3, Snx33, Prph, Hadh, Rpl12, Rpl10,
Ankrd10, Mapk8ip1, Itga7, Rhoc, Fam111a, Plxnd1, Tnnt2, Lzts2, Arap1, Akr1c14, Htra3, Bsg, Acadm, Srsf5, Pdp1, Slc25a3, Bckdk, Copb2, P4hb, Pdia3, Col6a3, Actn2, Fundc1, Sparcl1, Herpud1,
Mgp, Rpl29, Cr1l, Mims1, Chkb, Dram2, Slpi, Tppp3, Cdv3l1, Tyrobp, Cavin1, Phospho1, Myh9, Mfap5, Lmcd1, Mtmr6, Kcnt1, Tarbp2, Nfib, Rela, Rps10, Cfl1, Hspb8, Polr2f, Ppargc1a,
Vegfb, Rab11fip5, Plin3, Eif4e2, Myh11, Selenof, Ptgis, Selenow, Gadd45a, Gpx3, Ndufv2, Phlda3, Pln, Htra1, Samm50, Nme2, Rps15, Sec31a, Hdac7, Fxr2, Cs, Macrod1, Urgcp, Col6a1, Kdelr1,
Swi5, Urod, Ppp1r18, Arf5, Hcfc1r1, Eef2, Tln1, Bri3, Tep1, Dcn, Acaa2, Eif4a1, Nnt, Spop, Acta2, Ckm, Vegfa, Trim72, Lrp1, Tnni3, Ldhal1, Araf, Pde4dip, Isca1, Srsf11,
Casq2, Ndufb10, Col4a1, Dcxr, Pgp, Shank3, Ctbp1, Map1a, Lamb2, Ubqln1, Rps6, Npc2, Mmp15, Psmb7, Use1, Plcg1, Tjp1, Alpk3, Hspb7, Ccng1, Rpl6, Acads, Plk2, Slc4a3, Atp5mc2,
Ptges2, Nfe2l2, Dhrs1, Dpp7, Tuba1b, Dsp, Akt2, Mpnd, Pdrg1, Scn7a, Unc5a, Fth1, Ehd2, Ppfibp1, Sox18, Psme4, Pabir1, Slc2a4, Pgk1, Wdr13, Mpc1, Fam89b, Ccn2, Mlip, Tpd52l1,
Akr1b1, Tpm1, Hsf1, Xirp1

Set: Diazepam-710 mg/kg in CMC-Rat-Heart-5d
